Calcitriol-0.04 mg/kg in CMC-Rat-Kidney-1d
Rattus norvegicus, Enrichr library DrugMatrix

Set type: genes differentially expressed in rat or human cells and tissues after a compound
Resource: https://ntp.niehs.nih.gov/drugmatrix/

Up-regulated or higher (287):
Fbln5, Tceal9, Rnf10, St3gal6, Calml4, Sf3b2, Nid2, Alad, Igfbp3, Atp5mc3, Sptbn1, Gclc, Cib1, Col6a3, Slc22a1, Trim35, Maf, Wls, Bend5, Nsmaf, Clcn1, Tmem147, Tln2, Kgd4, Pah,
Adora3, Kti12, Vmp1, Amfr, Nlgn2, Tnfrsf12a, Baat, Sae1, Sypl1, Adamts1, Cx3cl1, Furin, Pck1, Plac8, Map3k12, Tsc22d1, Timm10, Fhl2, Stat3, Atp1b1, Lamtor1, Vdac2, Papss1, Slc6a18, Col4a5,
Mrpl53, C13h1orf115, Pts, Slc35b4, Coprs, Banf1, Rpl12, Cpt1a, Phb2, Akr1b15, Rbis, Akr1a1, Gdf15, Tpm4, Rps20, Trappc1, Slc4a4, Mrps11, Tmem252, Eef1b2, Pacc1, Tsc22d4, Rrp7a, Plpp2, HIST1H4B,
Sdcbp, Tprg1l, Mrps12, Slc17a5, Tmem176a, Tbca, Txn1, Tmem256, Rexo2, Fcf1, Smagp, Uso1, Thnsl2, Haao, Slc22a18, Hadhb, Dao, Psat1, Ldha, Wdr83os, Kcna2, Tmem134, Gpx2, Ptcd3, Mtarc2,
Glul, Slc7a9, Arf4, Calb1, Glmp, Kmo, Sult1c2a, Fbxo7, Sc5d, Tagln2, Usp5, Cdk11bl1, Plpbp, Dcxr, Pnp, LOC100910973, Sat2, Inpp5f, Popdc2, Syvn1, Agxt2, RGD1561181, Smim14, Snx3, Vps25,
Hadh, Nat8f3, Tpcn1, Mgp, Tpp1, Col4a1, Churc1, Prdx1, Galnt2, Slc16a1, G0s2, RT1-Da, Fads1, Cstb, Dram2, Slc25a45, Maf1, Rps3a, Gadd45a, Selenof, Slc25a4, Bmal1, Klc4, Sorbs1, Cox19,
Acy1, Rhoc, Hao2, UGT1A6, Mrpl41, Rarres2, Nudt16l1, Emc6, Ppfia4, Vamp2, Fcgrt, Psmb10, Tmem126a, Lgals3bp, Cd74, Epcam, Cyb5a, Zc3h15-ps3, Tm9sf2, Ssr2, Gatm, Adh1c, Bag3, Rps17, C18h18orf32,
Gsta3, Inmt, Wbp2, Rbpms2, Rab11a, Ppa1, Dusp2, Tmem150a, Gdi2, Cxcl16, Bkgd, Pip4k2c, Tfam, Gstp1, Gstt3, Hnrnpm, Mrpl52, Mag, Emc3, Mpdu1, Pold4, Tubb4b, Psph, Tardbp, Ssna1,
Pgap6, Tmt1a, Mtmr11, Pfdn1, Pcbp1, Elovl1, Vdr, Etf1, Add3, Tcp1, Ubl3, Cndp1, Eif4a1, Cisd2, Htra1, Smtnl2, Snx5, Il33, Tgoln2, Thada, RT1-DMb, Srsf5, Cltrn, Anpep, Slc34a2,
Psmd2, Aifm1, Rnls, Aspa, Prpsap2, Gnptg, Pbld1, Scoc, Psme2, Dcn, Tns1, Mrps25, Sft2d1, Sec11a, Nptxr, Crb3, Plpp3, Pld2, Rab17, Mesd, Pkig, Rps11, Id3, Egln1, Npc2,
Gc, Dst, Rps19, Rps6, Rbp1, Ube2j2, Sumo3, Prelid1, Acsm2, Perp, Bcap31, Sdhb, Wfdc2, Gspt1, Cotl1, Pld1, Dusp7, Acsl4, Manba, Gsta2, Gnb1, Rheb, Micos10, Rpl39, Casq1,
Rnf5, Cttn, Rpl32, Nek6, Mgll, Palm2akap2, Enpep, Tacr1, Gda, Cxxc5, Gal, Nedd4

Down-regulated or lower (313):
Nit1, Slc7a12, Ugp2, Crym, Ppp2cb, Ctsd, Tmbim6, Spp2, Acadm, Fxyd2, Arhgap18, Klc1, Hnrnpa1, Psmd12, Defb1, Cdc42, Cox7b, Bckdhb, Kdelr1, Prdx2, Galnt11, Lamp2, Upb1, Nnt, Ndufb5,
Rbm39, Derl1, Atp6v1h, Sparc, Faap24, Nisch, Slc38a2, Ahcy, Thap4, Tmem14c, Abca2, Ces1c, Slc22a12, Pgrmc1, S100a4, Macrod1, Hectd1, Dio1, Ip6k1, Fmo1, Stmn1, Rps8, Clcnka, Pabir1, Pmpca,
Nedd4l, Map4k3, Iah1, Ndufv2, Cox5a, Cryab, Dmgdh, Ppp1r18, Plau, Egf, Atp5mc1, Tln1, Depp1, Ndrg1, Zfp354a, Csad, Ivd, Igfbp5, Kiaa1191, Nudt4, Tfrc, Fah, Dhtkd1, Bckdk, Use1,
Nptn, Hddc3, Ccn2, Apcs, Csrp1, Suclg1, Hacl1, Dstn, Cd63, Acads, Decr1, Slc25a10, Pcca, Ldhb, Tmem183a, Nme2, Ubr7, Trir, G6pc1, Acp5, Ndfip1, Mpc1, Ndufa5, Septin4, Nek9,
Pecr, Etnk1, H1f0, Slc22a2, Kank1, Rap1gap, Cryz, Psmc5, Txnip, Selenop, Swi5, Txndc15, Lrp2, Ddc, Btbd2, Myh9, Idh3g, Rpl6, Entpd4, Sft2d2, Fam111a, Aadat, Plekhb2, Hsbp1, Pttg1ip,
Xpo7, Fn3k, Immt, Ndufb11, Cxcl12, Wdr13, Mpnd, Tst, LOC302085, Txndc12, Akr1b1, Abcb10, Oplah, LOC103690178, Sdc2, Dpp4, Wapl, Fahd2a, Calm2, Pgam1, Pdgfa, Hpn, Slc22a5, Slc6a8, Odc1,
Coa5, Guk1, Slc3a2, Eps8, Lactb2, Slc2a5, Cmbl, Cdc50a, Atp6v0b, Khk, Pgk1, Cycs, Tspan12, Atp6ap2, Uqcrc2, Itgb1, Vkorc1, Mif, Uqcrh, Napg, Dpp7, Galm, Hspa4, Marchf6, Eci3,
Lhpp, Tmem167b, Auh, PTHR1, Rtl8a, Fbp1, Dusp3, Ndufb7, Sdhd, Pxmp2, Ncbp1, Snx6, Rps10, Gnmt, Atp5mc2, Isyna1, Atp5f1a, Mdh1, Sod1, Gucy1b2, Canx, Gclm, RGD1564906, Atp5pb, Psmb7,
Hnmt, Sephs1, Rpl10, Slco1a1, Slc37a4, Herpud1, Sccpdh, Atp6v1a, Acat1, Cyp4a8, Mrfap1, Acadl, Pyroxd2, Gpx3, Trappc6a, Slc27a2, Wdfy1, Flna, Umod, Sub1, Hmgb1, Nherf1, Creg1, Gng13, Bsg,
Ctbp1, Ggh, Msrb1, Tff3, Rybp, Osgin1, Slc25a30, Hsd11b2, Ephx1, Rpsa, Acss2, Copg1, Rack1, Atp5f1c, Mccc1, Ppp1r1b, Abhd17c, Folr1, Tmem51, Rpl23, Tpt1, Srsf11, Smpd1, Rnf19a, Fth1,
Atp5po, Zfp36l1, Uqcc2, Ipmk, Smad5, Pxmp4, Amacr, Pdk2, Ccni, Ndufs7, S100a1, Fam20c, Acta2, Pum2, Bri3, Xylb, Acaa2, Hspa5, Lrpap1, Rbbp7, Cyp2e1, Nrep, Glod5, Slc25a3, Stx7,
Ppp1r1a, Jade1, Dgkg, Echs1, Spp1, Cnppd1, Rab29, Cth, Esd, Slc3a1, Hspe1, Hspa8, Atp5mf, Pdia3, P4hb, Fhl1, Chpt1, Mpst, Ndufb10, Ibsp, Mdh2, Atp5f1d, Abhd14a, Slc38a3, Cdo1,
Mal2, LOC690109, Arl2bp, Ak4, Mrps7, Ctsl, Vps29, Sult1a1, Fmo3, Lypla1, Ezr, Anapc5, Arhgap27
